Organism: Homo sapiens
Source: Enrichr library L1000 Kinase and GPCR Perturbations
Set type: genes differentially expressed after knockdown, knockout, mutation or overexpression of the named gene
Resource: https://clue.io/

Up-regulated or higher (300):
ACACA, ACKR5, ACSL6, ALDOA, ALK, ALX4, AMZ2, ANGEL1, ANKRD26, ANKRD34C, AOAH, AP3B2, APOL3, APPL1, APRT, ARR3, ART1, ASMTL-AS1, ATG10, ATP11B, ATP5MC2, ATXN3L, AVPR1A, AVPR1B, BATF3,
BCKDHB, BCL2, BPI, BRSK2, BTF3, C8G, CACNA2D1, CASP10, CCDC87, CCPG1, CD24, CD44, CDADC1, CDK12, CFAP70, CHAT, CHRM4, CHRNA10, CLDN11, CLOCK, CLUH, CNGA3, CNTN2, CNTNAP3B, CSNK2A2,
CTPS2, DBT, DDX18, DENND6B, DHCR7, DNASE2B, DPF3, DPY19L2P2, DPYSL4, EEA1, EGFR, EHBP1, EIF2AK1, ELAVL4, EMP2, EN2, ERBB3, EVL, EXT1, FAIM2, FCAR, FCN2, FGF20, FGF23, FLT4,
FOXK2, FRMD4B, FRMPD4, FUBP3, FXR1, GADD45A, GALNT8, GATAD2A, GHRHR, GJA9, GNA15, GNAO1, GNAT2, GNG3, GNG4, GPD2, GPR50, GPR85, GRIK1, GRIN2C, GRK4, GRM2, GSN-AS1, GTF2A1, GTF2F1,
GTPBP4, GUCY1A2, HCN4, HECW1, HERC2, HGS, HMBOX1, HSPA9, ICA1, ICAM1, IDI2-AS1, IFNAR2, INCENP, INSM1, IPO7, IREB2, ITGB1, ITIH4, ITPKC, KATNIP, KCNAB3, KCNH6, KDELR3, KDM1A, KDM4A,
KDM5A, KDR, KIAA0319, KIAA0408, KIAA0930, KMT2D, KPNA2, LAP3, LARP1, LCT, LENEP, LGI1, LILRP2, LINC00574, LINC01558, LOC100130741, LOC100170939, LOC100507164, LOC730227, LOC79999, LPAR2, LPAR3, LSM12, LYZL6, MAPKAP1,
MAPKAPK3, MCM3AP-AS1, MECOM, MEGF8, MGAT4C, MINDY2, MIR600HG, MIS18BP1, MLLT10, MMP8, MRNIP, MT3, MTMR8, MUSK, MYCNOS, MYEF2, NARF, NDRG4, NEUROD4, NHLH2, NOL4, NOL8, NR5A1, NVL, OLA1,
OPN1SW, OR12D2, OR1F1, OR52A1, OR7A17, ORC5, OSBPL1A, P2RY6, PAICS, PALB2, PCNX2, PDCD1LG2, PDE3A, PDE6G, PDE7B, PDE8A, PDGFA, PEX5L, PEX6, PHAF1, PHF10, PIN1P1, PKD2L2, PLEKHA1, PMS2P4,
PNPLA4, PPIEL, PPP4R2, PPP6R3, PRAMEF12, PRB4, PRKAR1B, PRPH2, PSMA5, PTBP3, PTH2R, PTPRB, PTPRN2, PZP, RAB3GAP2, RAB40AL, RARS2, RASAL2, RASIP1, RASSF8, RELA, RFPL1S, RNF170, RNF19B, RNF32,
ROBO4, ROCK1, RPL10L, RRN3, RSPH6A, RXFP3, SAMD4A, SDAD1, SEMA6D, SEZ6L, SF3B2, SH2B1, SIDT1, SLC15A2, SLC15A3, SLC1A5, SLC20A2, SLC25A6, SLC68A1, SLC6A15, SLC7A4, SMURF2, SND1, SOS2, SP140L,
SPAG16, SRPK2, SRSF11, SRY, SSB, SSH3, ST8SIA3, ST8SIA5, STRA6, SYK, TBC1D30, TBC1D31, TEX13B, TH, THG1L, TLE1, TLR2, TNFSF18, TNP2, TOPORS, TRAF6, TRIM29, TSHZ2, TUB, U2AF2,
URB2, USP6NL, VANGL1, VN1R1, WDR37, WRNIP1, YTHDC1, ZBED4, ZBTB39, ZEB2, ZFP69B, ZIC4, ZMAT4, ZNF124, ZNF16, ZNF280B, ZNF324, ZNF334, ZNF419, ZNF460, ZNF551, ZNF571, ZNF606, ZNF7, ZNF8

Down-regulated or lower (300):
TSPO2, SRF, DIAPH3, NISCH, C2orf42, MAPRE3, ZNF385D, GBX2, SERGEF, ITGAE, PVT1, PDC, CUTC, DGCR8, RAB6A, KIFC3, MLF2, BLZF1, ZPR1P1, NAGLU, KDM5D, FCGR1A, MEGF6, CYP3A7, KIF5A,
YIPF1, LGALS1, TSPAN12, TNRC6B, NUBP2, MAP3K9, ZWINT, TRMT61B, VAMP1, ALKBH4, RBM34, ZNF219, POLR2E, PXDN, MGMT, SULT1C2, FBXO5, FBXW10B, CCDC9, TMEM134, TSPAN4, TYRO3, KLHDC4, PLEKHA5, ZNF280A,
PI4KB, FBXO38, SEPTIN9, LOXL2, RBBP9, MRPS34, ARSD, FGF17, RAB29, IFNA5, TNFRSF1A, AMOT, GNAS, LOC145678, PIK3CB, FAABTP, DBI, SH2D1A, LOC100129250, PGRMC1, STAG2, PAPSS2, CLEC2D, POLR2L, MYOF,
MROH9, CARD10, IRAK4, ARHGEF5, XPO4, TES, ATP6V1F, KSR1, FICD, HSP90AA1, SEMA3F, SLC37A4, TRIM3, ITFG2, MRPL28, BRDT, UBE2H, CHRNA4, UBL4A, SLC3A1, BCKDK, KLHDC2, COA3, CACNB3, SNX17,
SETD1A, TLR6, HSPB1, CCDC134, SNAPC5, SATB1, FABP2, USP49, GDF2, HIF1AN, CBLB, N4BP2L1, GPKOW, MAP3K6, OTUD3, BID, LDLR, SQSTM1, SLAMF7, N4BP2L2-IT2, KCNA10, SYDE1, CNKSR1, MC3R, VPS11,
ATP5MG, EPHA3, FSHR, COL4A4, GLP1R, PARD3, MVB12B, DPY19L1, TCF15, SLC26A1, MAPK4, HLA-A, KLHL7, ZNF107, NT5E, ABCB8, BORCS6, CNOT4, FKTN, COTL1, TSC1, IL27RA, SGSH, STK25, UBE4B,
GLI1, UBE2V2, ENOPH1, NAA16, PTH, MGAT3, TMPO, CLDN3, ANAPC13, NFATC1, ARMH3, NECAB3, PSMB6, HMOX1, PRX, LMX1B, OR10C1, KRT81, IMPG2, DNAJC24, ZNF148, KRT23, GLRX3, ZFTA, BARD1,
GPC5, KAT8, SEC14L4, ZNF701, DIO1, EXOSC1, LINC01711, JPH3, ATRAID, CCT5, ZNF236, FOXM1, LGALS4, AVL9, HLA-B, GBA1LP, IBA57, EMC8, GSC2, DPT, MTRR, TRBC2, ADGRL1, ADRA1B, FAM13C,
CR1, H4C13, RLIG1, LSM1, SLC35F5, GRTP1, R3HDM4, ALG12, CAMK1, LPAR4, LMO1, CDC25B, ZFTRAF1, NOC4L, DBP, MATCAP2, PTPA, MTHFR, RAB40C, TARBP2, PGPEP1, CABP1, ASB4, KCNJ16, KIF1C,
PCCA, ABCD4, PELP1, PRLR, HRH1, ZNF205-AS1, EXTL1, PCSK1N, RRM2, OSBPL3, PPIB, TM9SF3, HOXB7, SLC2A11, ALKBH1, STAMBPL1, CABP2, OPA1, PAK4, CLBA1, APEX1, TMEM121, RPL6, PPARA, VSX1,
ASB1, CALB2, NR2E3, NAB2, MYOG, SLC25A1, BCL2L1, KCNC2, ATP5PF, PDCD1, TFE3, VAMP7, LTB4R2, GMEB1, NGLY1, SMO, SLC25A21, PI4K2A, CD63, UCHL3, INVS, HTR7P1, IQCB1, GEM, CHRD,
CNPY4, IGH, NIN, CCAR2, NAP1L4, ACADS, H4C6, TMEM41B, SMAD6, VPS9D1, LIMS2, MAP4K3, GDF15, HIGD1A, CTAG2, VPS26C, KRR1, ELK1, NIT2, SLC35F6, TMEM160, FOXL1, PLEKHM1, MAP4K2, DGUOK

Gene list: MKNK1 knockdown 96h A549
